Organism: Homo sapiens
Source: Harmonizome dataset NIBR DRUG-seq U2OS MoA Box Gene Expression Profiles
Set type: drug perturbation
Association: gene-drug perturbation associations by differential expression of gene following drug perturbation
Measurement: gene expression by RNA-seq

Increased expression (131):
FAU, RPLP2, RPLP1, UQCRQ, TMSB10, ATP5MF, UQCR10, UBA52, RPL31, UQCR11, RPL19, RPS17, COX5B, UBL5, RPL13A, RPL34, RPS26, TALDO1, RPL37, COX7A2, RPS19, C19orf33, RPS29, RPL12, MRPL52,
RPL38, PFDN5, RNF181, LAMTOR4, PSMB1, RPS23, RPS27, RPS9, RPL35, NDUFS5, RPL36, S100A2, NDUFB9, RPL9, COX6A1, NBEAL1, RPS27A, COX6B1, PSMB6, RPS10, RPL18A, ATP5F1E, NDUFB2, POLR2L, RPLP0,
RPL35A, SELENOW, HINT1, ROMO1, NDUFB1, NDUFA9, TMEM109, NDUFC2, NDUFA3, RPS21, ATOX1, RSL24D1, C5orf46, NDUFB6, UBC, RPS15, MRPL33, S100A10, RBX1, ZNF90, ELOB, S100A6, UQCRHL, UQCRH, TSTD1,
NDUFA11, BOLA2B, UBB, LGALS1, IER3IP1, MRPS21, NDUFB11, NDUFA6, RPL39, MT1E, RPL37A, DDTL, POLR2H, COX5A, RPS3, RPS11, BLOC1S1, NNMT, ANXA2, RPS7, RPL28, TOMM5, SNRPD2, NDUFA2, MTLN,
COX6C, SF3B5, GSTO1, COMMD6, RPS24, CRYAB, PSME2, NDUFB4, RPL7A, RPL27, RPS3A, RPL41, DYNLL1, MRPL41, MDP1, NUDT5, UQCC3, POLR2G, VTA1, MDH1, NDUFS6, CREG1, TMEM258, ZNHIT1, RPL18,
RPL23A, ATP5MG, RPS15A, PRDX5, HSPA8, NME1-NME2

Decreased expression (39):
- RPL11 (ribosomal protein L11)
- NFKBIA (NFKB inhibitor alpha)
- RPS14 (ribosomal protein S14)
- RXYLT1 (ribitol xylosyltransferase 1)
- LRRC37B (leucine rich repeat containing 37B)
- TARDBP (TAR DNA binding protein)
- PPDPF (pancreatic progenitor cell differentiation and proliferation factor)
- ALDH9A1 (aldehyde dehydrogenase 9 family member A1)
- RBPJ (recombination signal binding protein for immunoglobulin kappa J region)
- DCAF7 (DDB1 and CUL4 associated factor 7)
- ZSCAN29 (zinc finger and SCAN domain containing 29)
- CDC20 (cell division cycle 20)
- CMTM3 (CKLF like MARVEL transmembrane domain containing 3)
- HRNR (hornerin)
- PKM (pyruvate kinase M1/2)
- VPS72 (vacuolar protein sorting 72 homolog)
- SF3B6 (splicing factor 3b subunit 6)
- KRT81 (keratin 81)
- UBAP2 (ubiquitin associated protein 2)
- MYL6 (myosin light chain 6)
- TOR1B (torsin family 1 member B)
- SAV1 (salvador family WW domain containing protein 1)
- KPNB1 (karyopherin subunit beta 1)
- CERS6 (ceramide synthase 6)
- DNAJC11 (DnaJ heat shock protein family (Hsp40) member C11)
- GFM2 (GTP dependent ribosome recycling factor mitochondrial GFM2)
- SPG21 (SPG21 abhydrolase domain containing, maspardin)
- BRF2 (BRF2 general transcription factor IIIB subunit)
- IFNGR1 (interferon gamma receptor 1)
- WTAP (WT1 associated protein)
- PHGDH (phosphoglycerate dehydrogenase)
- FHL2 (four and a half LIM domains 2)
- KIF5B (kinesin family member 5B)
- RNF11 (ring finger protein 11)
- FRMD5 (FERM domain containing 5)
- C1orf216 (chromosome 1 open reading frame 216)
- CD40 (CD40 molecule)
- GOLGA4 (golgin A4)
- TLN1 (talin 1)

Set: BC-75-CK91_0.01uM
Dose=0.01uM, 2-Methoxy-6-[[2-[4-methyl-3-(methylamino)anilino]pyrimidin-4-yl]amino]benzenesulfonamide, ZAP70 Kinase Inhibitors;ALK Inhibitors targeting ZAP70, SYK (Novartis, 11589703)
Link: https://pubchem.ncbi.nlm.nih.gov/compound/11589703
